Organism: Rattus norvegicus
Source: Enrichr library DrugMatrix
Set type: genes differentially expressed in rat or human cells and tissues after a compound
Resource: https://ntp.niehs.nih.gov/drugmatrix/

Up-regulated or higher (269):
Abcb10 Adap2 Adipor2 Adora3 Ahdc1 Akap4 Alb Alcam Amfr Ankrd13c Ankrd52 Apoa1 Apoa2 Araf As3mt Atp2b1 Atp5mf Atp6v1a Atrx Bach1 Banf1 Bmpr2 C5l1 C9 Ca3
Capn15 Cblb Cbll1 Ccdc86 Ccl6 Ccnt2 Cd14 Cd47 Cdc42 Cdk19 Cfl1 Chchd3 Chst10 Churc1 Cideb Cisd2 Cldnd1 Clic2 Clp1 Clta Cnot7 Copz1 Cpne3 Creg1 Csde1
Cxxc5 Cyp2a2 Cyp2c6 Cyp3a23-3a1 Cyp51 Cyp7a1 Daam1 Dapk1 Dcxr Ddc Ddx24 Ddx6 Desi2 Dlc1 Dnajb9 Dnajc3 Dyrk2 Echs1 Egfr Egln1 Eif3a Eif3h Erlec1 Esd Etf1
Etfb F10 F5 Faap24 Fabp1 Fam133b Fam162a Farsb Fetub Foxa2 Fyttd1 G0s2 Galnt2 Gbe1 Gc Gda Glod5 Glul Gpatch8 Gsta2 Gsta3 Hao2 Hectd1 Hmga2 Hnrnpk
Hrg HSD3B Hspa5 Hspa8 Ibsp Icam1 Id2 Idi1 Ikzf5 Inhbe Ints13 Irf2bpl Isg20l1 Jmjd1c Kcnt1 Kdm5b Klf6 Klf9 Kmt2b Krcc1 Lamp2 Lamtor2 Larp4b Llph-ps1 Lman1
Lrig3 Lrp6 Maf Man2a1 Manf Map3k12 Med1 Mef2a Mgst1 Mmp2 Mpp1 Mrpl18 Mrpl43 Mrpl45 Mrps35 Mrps5 Msl2 Mtdh Mxd4 Mycbp2 Ncoa1 Ndufa3 Ndufa5 Ndufb7 Ndufs2
Nfib Nipsnap3a Nlgn2 Nme2 Nptxr Nr2f2 Nt5e Nus1 Onecut1 Oxr1 P2ry2 Pabir1 Pacc1 Paics Palm2akap2 Papola Papss1 Park7 Pcbp1 Pcmtd2 Pdlim5 Pecr Pfdn2 Pgap2 Plpp3
Pc Popdc2 Ppp3ca Prelid1 Prkar2a Prph Psma4 Psma6 Psme1 Ptcd3 Pts Pum1 Pxmp2 Pxmp4 Qki Rab8b Rcor1 Rfx1 RGD1561181 Rnase4 Rnls Rpl12 Rpl23 Rpl32 Rpl35a
Rpp14 Rps10 Rps17 Rps19 Rps20 Rps8 Rxrg Sc5d Scn4a Secisbp2l Selenoi Serpina10 Serpina3c Sert1 Sertad2 Slc25a30 Slc38a4 Slc40a1 Slc4a4 Smad5 Son Spop Spp2 Sppl2a Src
Srrm2 Stard10 Stat3 Stt3b SULT1C1 Tacr1 Tcf4 Tcp1 Tgoln2 Tmed7 Tmed9 Tmem205 Tmem256 Tmem263 Tnpo3 Tob2 Tor1aip1 Tpp1 Tpt1 Trio Trrap Tsc22d2 Tsc22d4 Tsku Ttc13
Txnip Ube2g1 Ube2g2 Ubl3 Uqcrh Utp3 Vdac3 Vegfa Vps51 Wbp1l Wdfy1 Wdr37 Xpc Ybx1 Ybx3 Zdhhc20 Zfhx4 Zfp36l1 Znrf1

Down-regulated or lower (331):
Abcb11, Abcc2, Abcc6, Abhd14b, Abi1, Acaa1b, Acaa2, Acad8, Acadl, Acadm, Acads, Acadvl, Acox1, Acsl1, Adh1c, Adi1, Adtrp, Ahcy, Akr1a1, Akr1c14, Akr1d1, Aldh3a2, Amacr, Ang, Apoa5,
Apoe, Arf5, Asgr1, Asic3, Aspg, Tat, Atp5f1d, Atp5mc1, Atp5mc2, Atp5mc3, Atp5pb, Atp5po, Azgp1, Baat, Babam2, Bckdhb, Bri3, Bsg, Btf3, C18h18orf32, C1qc, C3, C4bpa, C4bpb, Camk1,
Canx, Cavin3, Cbs, Ccdc47, Cd1d1, Cd302, Cd63, Cdo1, Cebpa, Ces1c, Cfi, Cisd1, Cldn3, Clk4, Clu, Cmbl, Cmpk1, Coa5, Col18a1, Comt, Cops4, Cops9, Cox5a, Cox7b, Cp,
Cpb2, Cpn1, Cpq, Crem, Crot, Csad, Csrp1, Cth, Ctsc, Cxcl12, Cyb5a, Cycs, Cyp1a2, Cyp2c11, Cyp2c22, Cyp2e1, Cyp2f4, Cyp4f6, Decr1, Dgat2, Dhrs1, Dhtkd1, Dio1, Dmgdh, Uox,
Dpyd, Dpys, Dram2, Dstn, Ebp, Eci3, Eef1b2, Ehhadh, Eif2s1, Eif4a1, Eif4g2, Eif5, Emc3, Ephx1, Ethe1, Fabp7, Fads1, Fads2, Fah, Fasn, Fbp1, Fbxw5, Fcna, Fmo3, Ftcd,
Fth1, G6pc1, Gamt, Gckr, Gdi2, Gjb1, Gls2, Gnmt, Grpel1, Gstm1, Gstt3, Haao, Hacl1, Hadh, Hadhb, Hal, Herpud1, Hoga1, Hp, Hpn, Hprt1, Hsd17b10, Hsd17b2, Hsd17b6, Hsd3b7,
Hspb8, Hspe1, Iah1, Il1rap, Insig2, Isca2, Isoc2b, Itih3, Katnbl1, Khk, Pnp, Klkb1, Lcat, Ldha, Ldhal1, LOC120101643, Lrp1, Lsr, Man2c1, Maob, Map2k5, Mat1a, Mgat1, Mpc1, Mpnd,
Mpst, Mrfap1, Mrps23, Mrps33, Msmo1, Msrb1, Mst1, Mtch2, Myh9, Nap1l4, Napa, Ndfip1, Ndufa10l1, Ndufb10, Ndufs7, Nedd8, Nit2, Npc2, Npm1, Nr1h3, Nr1i2, Nsdhl, Nudt4, Nupr1, Osgin1,
P4hb, Pah, Pbld1, Pccb, Pck1, Pdia3, Pdia4, Pemt, Perp, Pfdn1, Pgam1, Pgap6, Pgk1, Pgrmc1, Pgrmc2, Pigr, Pitpnb, Plbd2, Plg, Pmpca, Pmvk, Pon1, Pon2, Ppa1, Ppif,
Prdx1, Prdx2, Prdx4, Prg2, Prodh2, Psma1, Psmb7, Psmc2, Pttg1ip, Rab29, Rack1, Raly, Rbm8a, Retsat, RGD1565157, RGD1565889, Rida, Rnf10, Rpl10, Rpl10a, Rpl39, Rpl6, Rps11, Rps15, Rps3a,
Rpsa, S100a9, Sar1b, Scarb1, Sccpdh, Scp2, Sdc2, Sdf2l1, Sdhb, Sdhd, Sds, Sec11a, Sec22b, Selenbp1, Selenof, Selenop, Selenow, Serp1, Serpina11, Serpina3m, Serpina3n, Serpind1, Serping1, Serpini2, Shmt2,
Sigmar1, Slc10a1, Slc22a18, Slc22a7, Slc25a10, Slc25a20, Slc25a3, Slc27a2, Slc2a2, Slc37a4, Slc38a2, Slc38a3, Slc66a2, Slc6a13, Slco1a1, Slpi, Smim14, Smpd1, Snw1, Sparc, Srsf11, Srsf5, Stap2, Suclg1, Sult1e1,
Sult2a1, Timm23, Tln2, Tm4sf4, Tmbim6, Tmed2, Tmem14c, Tmem176a, Tmt1a, Tollip, Tprg1l, Tram1, Trap1, Trir, Tsc22d1, Tspan12, Tst, Tubb4b, Txndc12, Txndc15, Ubqln1, Ugp2, Ugt2b15, Uqcrc2, Urah,
Use1, Uso1, Usp5, Vamp4, Vkorc1, Vtn

Gene list: Meloxicam-33 mg/kg in Corn Oil-Rat-Liver-5d
